Set: PDIA3
Species: Homo sapiens
Database: Harmonizome dataset CM4AI KOLF21J CRISPRi Gene Perturbation Atlas
Description: protein disulfide isomerase family A, member 3. This gene encodes a protein of the endoplasmic reticulum that interacts with lectin chaperones calreticulin and calnexin to modulate folding of newly synthesized glycoproteins. The protein was once thought to be a phospholipase; however, it has been demonstrated that the protein actually has protein disulfide isomerase activity. It is thought that complexes of lectins and this protein mediate protein folding by promoting formation of disulfide bonds in their glycoprotein substrates. [provided by RefSeq, Jul 2008] (NCBI Entrez Gene Database, 2923)
Set type: gene perturbation
Association: gene-gene perturbation associations by differential expression of gene A following perturbation of gene B
Measurement: gene expression by RNA-seq

Increased expression (211):
LRRC43 CATSPERZ JAML KLRK1 SPINK6 LPA CDHR5 SVOP ADRB2 OR9H1 CRB1 MSLN USP26 ANO3 MS4A6E ZNF160 LMX1A TMEM255A VMO1 NPY2R HMGCLL1 TMPRSS11F BTLA BTC PGBDF
NANOS3 CYP2E1 CELF6 CD19 RNF17 FOLR1 ENTHD1 ZNF503 DDN OSR2 SOWAHB SHH CAPS RPEL1 CSNK2A3 OIT3 NMUR2 CHRNA10 CYP4A22 CD69 KCNE4 DUSP15 HBA1 HSD3B2 REN
STRA8 AVPR2 NCKAP1L RGPD3 SLC28A2 SLC10A5 ATP13A5 PTH1R GBP4 GBP3 SRGN MYMK GATA5 NDP TUBA4B CNTN6 ETFRF1 TTLL13 SPMAP1 SPMIP10 OR56B2 SPATA31H1 EXOC1L OR52P1 CFAP299
DYNLT4 TRARG1 MTMR11 TACR2 OR51B5 PCDHB11 MTNR1B KLHL33 CCIN TPTE DNMT3L FPR1 CFHR1 ULBP1 CYP3A4 CCR8 GJD2 PIWIL1 PRR18 OR2L2 APOBEC1 TLR7 SCRT1 GOLGA7B GJA5
KRT15 EDN2 SUPT20HL1 AQP7 ANKRD66 GLOD5 DUOX2 SCML4 LCN2 OR56A4 NOG KRT17 SMIM22 DCAF12L1 C17orf107 CCDC158 ITGAD PSG2 KCNK9 CAMK2A MAB21L3 TTC9B RGS4 SH2D1A CSF1R
NYX TYR WNT10B PLA2G5 DRC7 PSG8 GPR62 WNT7A LYL1 ART1 COL6A5 CDRT15L2 HLA-DQA1 SCNN1B AGAP2 CFP MAPK11 WDFY4 NUTM2B ANXA2R SLX1B TMEM45B DDX4 PATE2 AMELX
APOL1 TRPM2 FOXP3 R3HDML XCR1 AMPD1 PAG1 STAP1 NEUROD1 GLRA1 AGR2 MYOZ2 MRGPRX3 SULT1C3 CD80 SHBG MEPCE ZNF439 KPNA3 ERCC6L SRR DFFA SPEF1 PSORS1C2 RTKN2
PHKA1 SETD2 ZDHHC16 EIF4EBP3 DGCR8 GCSAM CRYBG1 ZNF385C ZDHHC20 GRM7 VPS4A RASGRP4 CSGALNACT2 ABHD11 NBPF9 CTSB CBLB DHX37 INTS10 BCAP29 CAND2 STK40 TRIAP1 CHD9NB AKAP10
DHX35 DENND1B UBE2Z PRMT2 SOCS3 MRGBP ARL5B PGBD4 LOXL1 RFX2 STAT5B

Decreased expression (101):
PDIA3, RNASE4, C1orf167, F2RL2, GLRA3, PCDHGC3, RAB40A, MMRN2, APOE, GABBR2, ZSWIM3, PRDX5, BLOC1S1, F8, RNF39, GDPD4, LANCL3, CCDC38, SERF1B, KLLN, PAX5, MYOCOS, IRAG2, GPX2, TBC1D3L,
WDR64, OR1C1, RAB36, COLEC10, HEATR9, UCP3, MDFIC2, GOLGA6C, WNT4, NCOA2, PCDHGA7, CMC1, GRIN1, ITGBL1, TIGD3, FBXL22, MRRF, ZNF665, NAT1, TSPAN13, UCMA, ANK2, DEUP1, ATAD3C, GPR183,
CAPN11, FBLN7, APIP, SLC12A8, TMBIM6, U2AF1, MRGPRF, NUDC, SACK1F, FAM120B, BCL2L10, LINC02560, SMIM47, PPIH, IFITM1, OARD1, GPR180, LAMTOR2, HNRNPR, FXN, SNAP91, ATP2A2, APOB, SRSF2, C17orf67,
HSPA13, CFAP100, SOX10, FYRD1, COPS5, TVP23A, PARP14, MRPL22, ADAM11, COMMD3, DCX, TMEM14C, PRPSAP2, PRKD1, SLC26A11, ENTR1, MAK16, TBC1D23, STMN1, KCNH5, TASOR2, GAPVD1, PCDH7, SLC35F5, ADAMTS4,
MXI1
